Gene set: MAPK12
Species: Homo sapiens
Database: Harmonizome dataset LINCS L1000 CMAP CRISPR Knockout Consensus Signatures
Description: mitogen-activated protein kinase 12. Activation of members of the mitogen-activated protein kinase family is a major mechanism for transduction of extracellular signals. Stress-activated protein kinases are one subclass of MAP kinases. The protein encoded by this gene functions as a signal transducer during differentiation of myoblasts to myotubes. [provided by RefSeq, Jul 2008] (NCBI Entrez Gene Database, 6300)
Link: https://ncbi.nlm.nih.gov/gene/6300
Set type: gene perturbation
Association: gene-gene associations by differential expression of gene A following perturbation of gene B
Measurement: gene expression by L1000 assay

Increased expression (249):
GNAS, MAGEA3, POSTN, XIC, RGS5, SELENOP, SDC2, MTUS1, SERPINA1, CHI3L1, ANKRD10, CHGB, MAGEA12, MAN2A1, ASS1, FGB, RTN2, RAPGEF5, RUBCNL, SLC38A1, CA2, CGRRF1, PCLAF, MAOA, SPINK1,
SLC25A46, CCL20, GARS1, ENPP2, DYNLL1, VSNL1, FGG, SNAP25, CES1, PCP4, PCNA, ASPN, TRIB3, TMEM176B, MT1E, PLPPR4, GPNMB, RGCC, MYO1B, KLHL9, EMP1, CYP4B1, LSM5, CCNC, CRABP2,
PLIN2, TMEM176A, GULP1, IFNGR1, MEOX2, DNM1L, MAPK6, FGA, OLFML2A, DPP8, F3, PCDH17, H1-2, CD36, MFAP5, KRT5, FRY, THBS2, DUT, DCLK1, LRRFIP1, ADGRF5, CHI3L2, NEFM, PTGER3,
CMAHP, THSD7A, DKK1, PIAS1, NDRG2, FMOD, SCGN, ZBTB16, SLC29A1, SLCO3A1, ZNF281, TES, GRIA2, ZNF654, FGL1, MMP2, SLC17A7, MB, RETREG1, ETS1, SLC27A3, PTBP2, HP, MAGEA4, HHEX,
CARTPT, PELI1, NEAT1, CAPN6, RAB32, RUFY3, AGT, GPC3, ERP44, SCD5, SAMD4A, KRT15, SEPTIN10, ARL5A, ABHD3, SLC43A3, TMEM70, MGLL, SMC1A, LMO3, COMMD10, NES, NCAM1, MBOAT7, CNOT4,
AKR1C2, OLFM1, SLC35G2, ATP2B2, L1CAM, ALG5, TXNL4B, OLA1, MAP3K7CL, BCAP31, TP63, CRABP1, RIMS3, SV2B, EGFL6, GRB7, DENND1B, ZMYM2, CHRNA1, DOK5, RYR3, ARHGEF40, PMAIP1, AKR1C1, PPL,
MT1M, HSPB8, TXNDC9, IPO13, ARMCX3, SERPINA7, TCTA, ALB, SLC2A5, CD163, GABRE, RSL24D1, GPR87, STMN2, GUCY1A1, CXADR, SUPV3L1, AP5M1, MXRA5, RFTN1, CNOT7, SERPINA3, USP3, PSMD6, ORM1,
RTN1, SLC31A2, MYBPC1, GTPBP8, AHSG, PLOD2, MCM5, TNC, PTPRO, COPS2, MAFG, IRAK3, ZNF43, ARF3, LGI1, PWP1, TTR, MS4A1, MT1G, ADM, COQ10B, ACKR3, APOB, MEN1, PHOX2B,
PDCD10, POLR1D, C4BPA, RSRC2, ARPP19, GOLGA8A, CD44, CCL18, ALDH1L1, ACTL8, MBD2, ENTPD1, PCDH9, DYNC1LI2, TXNL1, MTF2, PTPRD, IL6, ATP5MG, KRT23, PMM2, NIT1, APOH, ADGRL2, HSPH1,
PSMD10, NXT2, PON3, CREBZF, MMP12, FBXL12, SSX1, TCP1, TENM1, LYN, NRXN3, EIF1AX, ACSBG1, TAC1, CNTNAP1, BMP4, FABP3, HNMT, AQP1, H2AX, PPP2R3A, TYMS, EIF3J, SNX7

Decreased expression (250):
SERPINE2, BAMBI, EIF1AY, CXCL12, TSPAN8, TOX3, BST2, SFRP4, CCL5, PDGFRA, ADD3, GSTM3, RPS4Y1, SRPX, ECI2, SERPINB6, GZMA, KAZN, NVL, SRC, EPCAM, TPM2, WNT5A, PTCH1, IFI6,
BHLHE41, NR2F1, ID4, COG7, ID1, IL7R, BMI1, CCN2, AKR7A2, AGR2, NDRG3, ACP3, SLC44A4, ERAP2, TTC19, ADAMTS1, CEACAM6, S100P, IFITM1, SORD, APOBEC3G, NKG7, PALLD, ALDH1A3, CLIC3,
CSGALNACT1, RNF144A, HERC6, DEGS1, SGPL1, HERC5, PSAP, GZMB, BPHL, BIRC3, SLC16A4, CTBP2, BTN3A2, C7, AKR1B1, BTN3A1, PIN1, SORL1, BUB3, DDX60, PPM1H, KDM5D, SLC1A1, FBLN1, GPX1,
RCAN1, SLC14A1, AOC1, GPX3, AKR7A3, MXRA7, IFIT1, MSMO1, YTHDF1, BASP1, NAAA, MLPH, CXCL11, CDCA4, SMAD6, SERPINB9, TCF21, VNN1, SNHG32, TM9SF3, COX15, ACTA2, RPS6KA1, RPA2, VCAM1,
CBR3, LAMP1, B4GALT5, S100A4, LGALS3BP, LRBA, GPATCH8, CDC20, ITPR3, MYCL, IFI44L, SFRP1, NR3C1, IFITM2, TOMM20, CST7, DCN, ZCCHC24, RNF114, KLK2, ARID4A, G3BP2, ANXA6, PRF1, GALNT10,
C5orf15, NID2, SCUBE2, PLAT, TARBP1, ABCC3, LTBP2, MYBL1, CCDC85B, EIF5A, R3HDM2, ITGBL1, SPINT2, CYBA, FBXO21, PSMB9, LRRC15, ENC1, SLAMF7, FTO, SUCO, SEMA4D, GNPTAB, COMP, VKORC1,
GLO1, TFPI2, GZMK, BTN3A3, TTC3, HTRA1, PTP4A2, PEBP1, PCYOX1L, CDH1, CRISPLD2, IFI35, QSOX1, CRISP3, GMDS, SAT1, ADO, FUS, HLTF, SIDT2, IGFBP6, RNF167, NQO2, OSR2, GBP1,
FZD5, STK38, ELF3, GSTP1, RPS26, UROS, NT5C2, DLX2, RSAD2, KLK3, VEGFC, ADCY9, TBX3, SPON1, NKX3-1, NDNF, TAF11, CXCL9, CLGN, NPC2, LAPTM4B, DNMT3B, TTLL1, CRNN, PDZD8,
GZMH, MAN1C1, PSMC3IP, KIFAP3, PPP3CB, TMPRSS2, BDH2, CDH11, GPR65, PLAAT4, KYNU, RRS1, MARCHF8, CRIP1, KRT7, FBXW2, RETREG3, DCXR, CNP, TSPYL1, GPD1L, CCR7, RUNX3, HSD17B8, RNASET2,
FOXF1, COL10A1, DHCR24, NOTCH2, MDK, RBM3, COLEC12, COLEC11, JADE2, USP6NL, OBI1, SRSF6, GRSF1, ITK, HMGCR, PROM1, RNASEH2A, TRIM16, DHTKD1, XCL1, EYA2, HS3ST1, ATF5, CHST15, TAX1BP3
